Organism: Homo sapiens
Source: Harmonizome dataset NIBR DRUG-seq U2OS MoA Box Gene Expression Profiles
Set type: drug perturbation
Association: gene-drug perturbation associations by differential expression of gene following drug perturbation
Measurement: gene expression by RNA-seq

Increased expression (77):
- RPS5 (ribosomal protein S5)
- RPS15 (ribosomal protein S15)
- NT5DC2 (5'-nucleotidase domain containing 2)
- GNA12 (G protein subunit alpha 12)
- MRPL37 (mitochondrial ribosomal protein L37)
- MYL2 (myosin light chain 2)
- RPL32 (ribosomal protein L32)
- RPS18 (ribosomal protein S18)
- COX8A (cytochrome c oxidase subunit 8A)
- RPL18A (ribosomal protein L18a)
- PDXK (pyridoxal kinase)
- SSNA1 (SS nuclear autoantigen 1)
- CDC20 (cell division cycle 20)
- RPL37A (ribosomal protein L37a)
- VPS28 (VPS28 subunit of ESCRT-I)
- MFAP2 (microfibril associated protein 2)
- CCT7 (chaperonin containing TCP1 subunit 7)
- TIMM8B (translocase of inner mitochondrial membrane 8 homolog B)
- TIMP1 (TIMP metallopeptidase inhibitor 1)
- POLR2F (RNA polymerase II, I and III subunit F)
- HSD17B10 (hydroxysteroid 17-beta dehydrogenase 10)
- RPL28 (ribosomal protein L28)
- NDUFA11 (NADH:ubiquinone oxidoreductase subunit A11)
- PHPT1 (phosphohistidine phosphatase 1)
- NOC4L (nucleolar complex associated 4 homolog)
- FAM50A (family with sequence similarity 50 member A)
- COX4I1 (cytochrome c oxidase subunit 4I1)
- MMP14 (matrix metallopeptidase 14)
- EIF5AL1 (eukaryotic translation initiation factor 5A like 1)
- PKMYT1 (protein kinase, membrane associated tyrosine/threonine 1)
- COX5B (cytochrome c oxidase subunit 5B)
- NDUFA3 (NADH:ubiquinone oxidoreductase subunit A3)
- SNRPB (small nuclear ribonucleoprotein polypeptides B and B1)
- POLR2E (RNA polymerase II, I and III subunit E)
- SEC61A1 (SEC61 translocon subunit alpha 1)
- IFI27L2 (interferon alpha inducible protein 27 like 2)
- EXOSC4 (exosome component 4)
- RABAC1 (Rab acceptor 1)
- ROMO1 (reactive oxygen species modulator 1)
- KRT18 (keratin 18)
- BLVRB (biliverdin reductase B)
- CD81 (CD81 molecule)
- SNRPD2 (small nuclear ribonucleoprotein D2 polypeptide)
- LSM7 (LSM7 homolog, U6 small nuclear RNA and mRNA degradation associated)
- TMEM205 (transmembrane protein 205)
- NDUFB4 (NADH:ubiquinone oxidoreductase subunit B4)
- TPM2 (tropomyosin 2)
- STEAP3 (STEAP3 metalloreductase)
- KRT17 (keratin 17)
- NDUFB10 (NADH:ubiquinone oxidoreductase subunit B10)
- IER3 (immediate early response 3)
- LGALS1 (galectin 1)
- ASPSCR1 (ASPSCR1 tether for SLC2A4, UBX domain containing)
- NDUFV1 (NADH:ubiquinone oxidoreductase core subunit V1)
- TNNI3 (troponin I3, cardiac type)
- AP2S1 (adaptor related protein complex 2 subunit sigma 1)
- RNPEP (arginyl aminopeptidase)
- KLRC3 (killer cell lectin like receptor C3)
- DPM3 (dolichyl-phosphate mannosyltransferase subunit 3, regulatory)
- HSPB1 (heat shock protein family B (small) member 1)
- NAT9 (N-acetyltransferase 9)
- PLIN3 (perilipin 3)
- APEH (acylaminoacyl-peptide hydrolase)
- LBHD1 (LBH domain containing 1)
- CYP20A1 (cytochrome P450 family 20 subfamily A member 1)
- NAA10 (N-alpha-acetyltransferase 10, NatA catalytic subunit)
- MVP (major vault protein)
- TUBB (tubulin beta class I)
- CADM4 (cell adhesion molecule 4)
- UBTD1 (ubiquitin domain containing 1)
- NDUFA13 (NADH:ubiquinone oxidoreductase subunit A13)
- AXL (AXL receptor tyrosine kinase)
- PRAF2 (PRA1 domain family member 2)
- GNB2 (G protein subunit beta 2)
- CST3 (cystatin C)
- HYAL2 (hyaluronidase 2)
- GTF3C5 (general transcription factor IIIC subunit 5)

Decreased expression (170):
KTN1, TMED10, CCT4, RAN, RPL34, FRMD6, PPA1, CFDP1, NDUFS1, UXT, COX5A, SRSF9, HRNR, FN1, RPS27A, C14orf119, CDK4, MNT, MPV17, HSPB8, BNIP3L, LGALS3, ACTG1, PAPSS1, ATP5PF,
DNPEP, ZPR1, SMIM7, GJD3, SPPL2A, TAF9, SRI, SPAG5, METTL4, PRAME, RPS23, MPC2, RBM12, SLC41A3, SCAF11, FEN1, PHF10, SRP14, POLR3C, RPL12, RCC1, RPL7, CYTH1, BID, ATMIN,
SRSF8, RPS17, FTH1, HINT1, DKC1, PCBP1, PXMP2, UBE2E3, TRIM37, POLGARF, TYMS, RPS4X, ADAM15, PABPC4, EIF3I, SRFBP1, CCSER2, MBOAT2, RPL27A, BTBD1, MAPK8, SRSF3, NIPSNAP2, RPN2, RPL9,
METAP1, COMMD3, NAT10, RPL27, SSR1, DYNLL1, WLS, HNRNPAB, TMOD3, RPL10A, SMU1, DHRS2, BRD7, RPL23A, CALM2, IFT46, RBM3, ZDHHC3, ELP2, CBFB, ADNP, WBP11, DOLPP1, FAM171A1, NDUFAB1,
TIMELESS, POLR1E, SH3PXD2A, AP3M2, PNPLA4, MDH1, TPT1, SRPX, TOMM7, ELAVL1, RSL24D1, GLRX5, CISD2, FUNDC2, VOPP1, EBNA1BP2, ANXA10, TPM1, CXXC5, KATNAL1, FOXP1, FSTL1, PSMC4, DNMT1, PYURF,
MPC1, CCNE1, TTC23, RPL36AL, SLC25A3, S100A10, ERO1A, CD164, RPS21, PSMD2, MRPS7, HPCAL1, REXO2, TUBA1B, RPS3A, TINF2, ANKHD1-EIF4EBP3, LSM1, ANXA1, PSMG3, NFKBIL1, BMP5, CHCHD1, PFDN1, BMPR2,
COASY, MESD, ALAS1, BCCIP, UQCRQ, HJURP, PLPBP, RABGGTB, NPM1, ZC4H2, HINFP, ZDHHC4, ATP5F1B, ARHGEF18, CRELD2, KIF4A, SLC38A2, EIF3F, EIF3L, IFNGR1

Gene set: CB-06-FE89_0.01uM
Dose=0.01uM, 9,12-Epoxy-1H-diindolo[1,2,3-fg:3',2',1'-kl]pyrrolo[3,4-i][1,6]benzodiazocine-10-carboxylicacid, 2,3,9,10,11,12-hexahydro-10-hydroxy-9-methyl-1-oxo-, (9S,10R,12R)- (Novartis, 9981344)
Link: https://pubchem.ncbi.nlm.nih.gov/compound/9981344
